Set: RGL1
Species: Homo sapiens
Database: Harmonizome dataset LINCS L1000 CMAP CRISPR Knockout Consensus Signatures
Description: ral guanine nucleotide dissociation stimulator-like 1.  (NCBI Entrez Gene Database, 23179)
Link: https://ncbi.nlm.nih.gov/gene/23179
Set type: gene perturbation
Association: gene-gene associations by differential expression of gene A following perturbation of gene B
Measurement: gene expression by L1000 assay

Increased expression (248):
HSPA1A, DHRS2, MAGEA3, SNAI2, CCNA2, ARHGAP29, HMOX1, PLXNB2, SLC20A1, AMIGO2, TNFRSF10B, PLEKHM1, TCTA, LGALS3BP, MLPH, SPRED2, IER5, THBS2, SLC2A6, INPP4B, DYNLL1, MVP, SCG5, PLXNC1, SRPX,
PDGFRA, NEAT1, SCGB2A1, TSPAN4, ADAMTS1, PLK2, DCN, GDF15, DUSP7, IGF1R, PHLDA2, PEG10, IFI27, SEMA3C, KRT14, SPATA20, CLIC5, NUAK1, AMOTL2, RAP1GAP2, TUFT1, KRT7, MYOF, GADD45A, CHAC1,
SOCS2, IRS1, QPRT, ADGRF5, GAB2, PLXND1, PLAAT3, ELF4, CDKN1A, SIDT2, HSPA6, RND3, PLS3, PDGFRL, YTHDF1, TAX1BP3, DPYSL2, TM4SF1, SGCE, ATF3, GPNMB, RCAN2, COL16A1, MPRIP, SUPV3L1,
PPARG, CTSD, CHST15, TFAP2C, NRCAM, NID2, TNNT1, TNS3, BASP1, RGS16, NCDN, PODXL, ECM1, ACSL1, SCUBE2, WARS1, MGLL, MAP7D1, COQ8A, AZGP1, DOCK9, PARP12, TWIST1, KIAA0930, PIEZO1,
EXT1, EGR3, SLC38A1, BTG2, CRISPLD2, CADM1, MAPK8IP3, PLPP2, RHOBTB3, PTK2B, KRT18, TIPARP, CX3CR1, FEZ1, APOD, RFTN1, SMAD7, MAGEA12, SEPHS2, NXN, BCAT2, RABEP2, SLC67A1, HSD17B2, DACT1,
SKIC2, JUP, SEMA5A, CFB, BTBD3, GAREM1, GAS6, AKR1B1, EFNA1, HSPB8, SPRY1, RAPGEF2, BIK, CDR2L, IRF7, PFKM, ADCY9, CXCL10, PIEZO2, AREG, RBCK1, JMJD6, IFIT3, KRT17, LMNA,
H2BC5, PRSS23, MFAP3L, NOTCH2NLA, DRAM1, SPRY4, COL9A2, OGT, PCOLCE, LRRC15, MYRF, PDZD2, MX2, SULT1C2, MXRA5, TIMP1, PRSS3, ADO, KRT8, ARHGEF7, TRIB1, SIK1, CAPN3, JAG1, WDR13,
TNFRSF21, H2BC12, NOTCH1, ISG15, TCIRG1, AEBP1, CSRP2, KLF4, TPSAB1, TPPP3, FLII, FOXJ3, TRIM22, SQSTM1, SPINK1, DNAJA3, NAV3, ADIRF, ANGPTL2, MFAP5, DDAH1, SPRY2, GSK3B, TMEM131L, FUT1,
SLC18A1, BICC1, MICAL1, CEBPB, PLOD3, CDK5RAP3, PRKCZ, NCOR2, LAMA5, OXTR, PMP22, TXLNA, OLFML2A, PFKFB3, HTRA1, LMCD1, SERPINA5, STS, IFIT1, IGF2R, PLIN2, COL11A1, KAZN, KLK10, TNIP1,
ZNF217, UBE4A, MICAL2, MITF, ID3, LAMA2, OSBPL1A, ARHGEF2, TSPAN8, KLK11, NNMT, GNA15, CCND3, DNAJB1, CTSK, MIR22HG, AGAP1, MBNL2, METRN, DNAJB2, PLCXD1, SEC14L1, GBA1LP

Decreased expression (249):
GAPDH, MMP12, HBB, NFATC3, RPS5, CHEK2, PRPF4, SRC, DHRS3, RPL35, OLFM1, TSPAN6, LRRN3, CEACAM6, POLE3, LTB, OLFM4, SLC6A8, CETN2, SERPINB9, SELENOT, IGFBP5, TMEM14B, PBX1, NTS,
LY6D, RHOA, PPBP, HMGB1, ENO2, AK4, SORBS2, ALDH1A2, SELENOP, RSL24D1, STOM, CSTA, GALNT12, TFPI, PGD, STEAP1, MPO, COMMD10, SRGN, LTF, POLE2, ATG5, CEACAM5, SLC4A1, KRT13,
MSX1, PCP4, NDN, CAMK2N1, TMEM47, SDHAF3, CKS2, CAPZB, MAP2K6, IGFBP2, SLC16A1, CSRP3, MGP, CNOT8, LTBP1, TNFAIP8, CDCA4, SIRT3, FOXG1, NUP37, NUSAP1, CRYL1, KRCC1, AKAP7, CD2,
HBD, FCER1A, CLCA1, LSM2, TNC, BCL11B, NEK2, TMEM38B, NMB, RBM3, LYZ, FCN1, ITGA6, DIRAS3, TMBIM4, FCGBP, NQO2, LMO3, YEATS4, CSGALNACT1, GRB14, DLST, PDE4B, ADAM28, EAPP,
RLIG1, PLOD2, PRKCB, TRMT2B, F2R, SPTLC1, DAZAP2, MAGT1, TBL1XR1, GATM, BCL11A, SPINK5, MAD2L1, GDI2, WFDC2, LTA4H, FPGS, FOXC1, KLRB1, DNAJB9, RAD23B, ITGB3, P4HB, NPR3, ARID4A,
PRDX2, CLDND1, TLK1, SERPINB3, TGFBR2, GABRP, ALOX5AP, RNASE2, MUC4, EEF1B2, RFC5, RBMX, LITAF, CMPK1, TAL1, SET, MS4A3, PTGES3, TGM2, USP14, RNF130, RPL13, HERPUD1, INSIG1, GSTA1,
GTPBP8, FAM162A, RARRES1, MSMO1, ELANE, NDFIP1, ALAD, GADD45G, EIF3M, RGCC, PRKCQ, ASNSD1, SINHCAF, PLA2G4A, OIP5, RMI1, ACP3, EIF4B, CYP1B1, PFDN5, SMC2, CLEC5A, HADHA, ANG, RPS9,
CST7, CDH2, CYP11A1, NELL2, NUDT21, PLEKHJ1, CANX, BIRC5, ABITRAM, RPL10A, KIF20A, PITX1, PSMC3, TNFSF10, PGAM1, MAB21L2, BPGM, LBR, DES, SNCAIP, NT5DC2, ACTL6A, CCNB1IP1, HS3ST1, RPL35A,
EPHB2, ACTR6, CHKB, LARS1, DEFA4, DLGAP5, RPL14, SAXO6, YIPF5, RBM34, COQ2, EIF3E, MS4A1, MNDA, RBBP4, CDK1, ITGB3BP, LEPR, CAPRIN1, POLB, DAD1, ANKS1B, CEACAM1, CALD1, GYPC,
MYL6, BCL2, NSL1, PF4, GNAQ, UBE2N, RAB11A, IDH2, PLEKHA1, CENPF, IFT52, RPS14P3, CYP4F3, TPD52L1, HOXD10, HDHD3, COG7, CD48, MAT2B, MFF, CD3E, NHERF1, UBE2E3, ZNF277
